Gene list: Acetaminophen-486 mg/kg in Corn Oil-Rat-Kidney-1d
Species: Rattus norvegicus
Database: Enrichr library DrugMatrix
Set type: genes differentially expressed in rat or human cells and tissues after a compound
Resource: https://ntp.niehs.nih.gov/drugmatrix/

Up-regulated or higher (307):
Abhd8 Abtb2 Acaa1b Acsl4 Acsm2 Adora1 Adora3 Auh Agxt2 Ahcy Aif1 Akap4 Akr1a1 Anapc2 Anxa5 Apcs Apoo Araf Arfgef1 Asic3 Atp5f1a Atp5mc3 Atp6v0b Atp6v1c1 Baat
Banf1 Baz1b Bkgd Bsg C1h11orf58 Ca2 Calm3 Capn15 Cav1 Cdc42 Cdk20 Cdk5 Cdkn2c Cdv3l1 Cfap36 Chmp5 Chst10 Ciao2b Cib1 Cisd1 Clcn1 Clk4 Clybl Cmbl Cnppd1
Cog4 Col4a5 Commd6 Cops4 Cox18 Cox7a2l Cox7b Cp Cpt1a Crb3 Crmp1 Ctdsp1 Ctsf Cxxc5 Cyp2e1 Cyp4b1 Dapk1 Dcxr Ddit4l Dram2 Eif3h Ephx1 Ephx2 Erp29 Faap24
Fam111a Fars2 Fastkd2 Fcf1 Fhl1 Fn3k Fuom Furin G0s2 G6pc1 Gadd45a Galnt11 Gc Gclm Ggh Ghdc Gldc Glmp Glod5 Glul Gnb1 Gng13 Gnmt Gpx3 Grhpr
Grpel2 Gsr Gss Gstm1 Gsta3 Gstp1 Gstt3 Guk1 H1f0 Hadh Hadhb Hddc3 Hexa HIST1H4B Hmga2 Hoga1 Hrg Hsd17b10 Hspa2 Hspa5 Hspa8 Ibsp Id3 Idi1 Ier2 Igfbp3
Il33 Inhbe Isyna1 Ivns1abp Kcna2 Kcnt1 Khk Kifc1 Kmt2b Kti12 Lage3 Lamtor4 LOC120101643 Lrpap1 Lsm5 Lypla2 Maf Maf1 Mag Manba Mccc1 Mcee Mcrip2 Med1 Mgat3
Mgst1 Mlycd Mmp2 Mpc1 Mrfap1 Mrpl41 Mrps25 Mrps30 Mrps33 Mrps5 Mtss1 Napa Nat8f3 Ncl-ps1 Ndufa3 Ndufb10 Ndufb11 Ndufb5 Ndufb8 Ndufs7 Ndufv2 Nlgn2 Npc2 Nprl2 Nptxr
Ntaq1 Nxt1 Odc1 Oplah Osgin1 Pabir1 Papss1 Paxx Pbld1 Pccb Pck1 Pcmtd2 Pcsk7 Pecr Pfdn1 Pgap6 Pkd2 Pklr Plaat3 Plpp6 Pmp22 Pnpla2 Popdc2 Ppargc1a Ppfia4
Prkra Prodh1 Prodh2 Prps1 Psmb7 Psmd13 Psmd6 Pum2 Pxmp4 Pyroxd2 Rai14 Rapgef5 Rarres2 Rexo2 Rhoa Rhoc Rnf128 Rpl39 Rps15 Rps20 Rps5 S100a1 S100b Sap18 Sar1b
Sars1 Scn4a Scnm1 Sdhb Sec23b Selenbp1 Selenof Selenop Sephs2 Sert1 Sft2d1 Shmt2 Slain2 Slc14a1 Slc17a5 Slc22a12 Slc22a7 Slc25a45 Slc28a1 Slc29a3 Slc35b2 Slc4a4 Slc6a18 Smad5 Smagp
Smc3 Smim8 Snw1 Snx3 Sod1 Spag9 Spsb1 Sptbn1 Ssna1 St3gal6 Suclg1 Dst Swi5 Tacr1 Taf4 Taldo1 Tbca Tcea3 Tcp1 Tent4b Tepsin Thnsl2 Timm8a1 Tle5 Tln2
Tmed7 Tmem147 Tmem14c Tmem150a Tmem183a Tmem205 Tmem256 Tmem50a Tmem80 Tmlhe Tnfsf12 Tns1 Tpd52l2 Tprg1l Trir Tspan3 Tst Txn1 Ubald1 Ube2b Ugdh Usp2 Usp21 Usp5 Vipr1
Vps25 Vps51 Wdr36 Wls Zc3h15-ps3 Zeb1

Down-regulated or lower (293):
Naxe, Bnip3l, Smim7, Eif2s1, Chpt1, Gclc, Tmed10, Hnrnpk, Mrpl28, Zfx, LOC100910973, Pah, Slc6a8, Ddx6, Rpl32, Fahd2a, Cyb5a, Rps10, Echdc2, Gsta2, Nrep, Dock8, Tpt1, Cfl1, Trappc2,
Wdr12, Tsen34, Nherf1, Coa5, Tgoln2, Ugp2, Nptn, Dusp11, Ethe1, Thada, Atp5mc2, Umod, Sub1, Tff3, Slc38a3, Hspa4, Ap2m1, Use1, Gatm, Atp5mf, Gucy1b2, Cul3, Ppp2r1b, Cnn3, Hibadh,
Txnip, Arhgap27, Xylb, Uqcrc2, Rnls, Tollip, Aldh6a1, Rpl21, Tln1, Acss2, Fads1, Pcolce, Atp6v1h, RT1-Da, Kdelr2, Prdx1, Wbp2, Vps29, Acat1, Clta, Pttg1ip, Pdk2, Sult1c2a, Pgcka1, C1qbp,
RGD1564906, Sarnp, Anpep, LOC302085, Egf, Abca2, Slc3a2, Rpl29, Immt, LOC103690178, Acadm, Eef1b2, Srsf5, Rps8, Spp2, Slc22a2, Hprt1, RGD1561181, Retsat, Sgta, P4hb, Ldhb, Psma4, Rps6, Tdrd7,
Vdac3, Tpcn1, Tuba1b, Rpl6, Plekhb2, Lrp2, Tfrc, Uso1, Taf6l, Klk1b3, Fbxo22, Cela1, Fmo1, Fibp, Mrpl17, Copz1, Mtch2, Adss2, Snapin, Tgm2, Atp6ap2, Hao2, Rin2, Ccn2, Aadat,
Nnt, Degs1, Hmgn1, Slc19a1, Nisch, Ndfip1, Rps17, Pitpna, Etfb, Selenow, Depp1, Psmb3, Ybx1, Abcb10, Itm2c, Pgam1, Lactb2, Tpm4, Atp5pb, Cdc50a, Cisd3, Rbbp7, Ezr, Mpp1, Ldhal1,
Tmem69, Plac8, Hbp1, Eci3, Anapc5, C10h5orf15, Rab5if, Sephs1, Tarbp2, Ces1c, Mrpl16, Rps7-ps20, Bri3, Wwc2, Cox5a, Sesn1, Acadl, Igfbp5, Cltc, Lrpprc, Enpep, Cd63, Calml4, Arl8b, Bckdhb,
Eef2, Fam120a, Rpl10, Tomm20, Tceal8, Fbp1, Uqcrh, Rab11b, Rps11, Kat2b, Krt7, Psmc2, Clp1, Akt2, Psma5, Pnp, Tmed2, Ldha, Nudt4, Ctsl, Naxd, Mapk6, Epcam, Rpsa, Slc2a5,
Hsbp1, Churc1, Psph, Arl2bp, Ndufa10l1, Pdcd6ip, Snrpel1, Acy1, Ovca2, Spred2, Abhd14b, Defb1, Sccpdh, Rack1, Ndrg1, Nedd8, Son, Rpl10a, Mdh2, Rps3a, Pts, Mrps35, Rpl35a, Cryz, Lyz2,
Atp5f1c, Psma6, Cops9, Sumo3, RGD1565889, Hmgb1, Dstn, Rtl8a, Farsb, Calm2, Ndufa5, Tmbim6, Coq7, Dnttip2, Fh, Pdia3, Dao, Bzw1, Nme2, Wdr13, Gk, Slc25a3, Acta2, Sdhd, Stmn1,
Ckap5, Mrps7, Hnrnpm, Cxcl12, Stt3b, Irak1, Acyp1, Ybx3, Fbl, Plec, Slc25a10, Rnf10, Eif3g, Ncbp1, Acox1, C5h1orf210, Rnps1, Fth1, Mxd4, Fmo3, Psat1, Dpp7, Txndc12, Atp5po, Btf3,
Gatad1, Sdcbp, LOC690109, Picalm, Nit1, Sostdc1, Cycs, Ube2r2, Mtarc2, Itprid2, Rad23b, Pgk1, Hsd11b2, Ehd1, Slc22a18, Calb1, Sypl1, Myh9
